Set: LJP009 HEPG2 24H-CGP-60474-0.12
Species: Homo sapiens
Database: Enrichr library LINCS L1000 Chem Pert
Set type: genes differentially expressed after treatment with a drug or compound
Resource: https://clue.io/

Up-regulated or higher (105):
- PALLD (palladin, cytoskeletal associated protein)
- TMT1A (thiol methyltransferase 1A)
- IL2RB (interleukin 2 receptor subunit beta)
- ZMAT3 (zinc finger matrin-type 3)
- GBP1 (guanylate binding protein 1)
- NIBAN1 (niban apoptosis regulator 1)
- PHLDA1 (pleckstrin homology like domain family A member 1)
- IL2RG (interleukin 2 receptor subunit gamma)
- CLDN4 (claudin 4)
- TCTA (T cell leukemia translocation altered)
- HOMER1 (homer scaffold protein 1)
- TWIST1 (twist family bHLH transcription factor 1)
- GAA (alpha glucosidase)
- ANK3 (ankyrin 3)
- GSTP1 (glutathione S-transferase pi 1)
- COL2A1 (collagen type II alpha 1 chain)
- PTP4A2 (protein tyrosine phosphatase 4A2)
- MAN2B2 (mannosidase alpha class 2B member 2)
- E2F2 (E2F transcription factor 2)
- IL6ST (interleukin 6 cytokine family signal transducer)
- WT1 (WT1 transcription factor)
- MMP19 (matrix metallopeptidase 19)
- PBX3 (PBX homeobox 3)
- SH3BGRL3 (SH3 domain binding glutamate rich protein like 3)
- COL3A1 (collagen type III alpha 1 chain)
- METRN (meteorin, glial cell differentiation regulator)
- GUSB (glucuronidase beta)
- TTC3 (tetratricopeptide repeat domain 3)
- PDLIM5 (PDZ and LIM domain 5)
- SLC12A8 (solute carrier family 12 member 8)
- TMSB15A (thymosin beta 15A)
- CFI (complement factor I)
- APOBEC3G (apolipoprotein B mRNA editing enzyme catalytic subunit 3G)
- CDKN1A (cyclin dependent kinase inhibitor 1A)
- TPMT (thiopurine S-methyltransferase)
- FOLR1 (folate receptor alpha)
- NUPR1 (nuclear protein 1, transcriptional regulator)
- MLF1 (myeloid leukemia factor 1)
- ABHD14A (abhydrolase domain containing 14A)
- FOSL1 (FOS like 1, AP-1 transcription factor subunit)
- TWF1 (twinfilin actin binding protein 1)
- POLR2L (RNA polymerase II, I and III subunit L)
- EGR1 (early growth response 1)
- TMEM106C (transmembrane protein 106C)
- ZBTB43 (zinc finger and BTB domain containing 43)
- EGR2 (early growth response 2)
- CXCL13 (C-X-C motif chemokine ligand 13)
- DLX2 (distal-less homeobox 2)
- PLS3 (plastin 3)
- CSRP2 (cysteine and glycine rich protein 2)
- F8 (coagulation factor VIII)
- HLA-DQB1 (major histocompatibility complex, class II, DQ beta 1)
- GRN (granulin precursor)
- GSTM3 (glutathione S-transferase mu 3)
- LGALS3BP (galectin 3 binding protein)
- KCNMA1 (potassium calcium-activated channel subfamily M alpha 1)
- TUSC3 (tumor suppressor candidate 3)
- CXCL9 (C-X-C motif chemokine ligand 9)
- PLAAT4 (phospholipase A and acyltransferase 4)
- SCD5 (stearoyl-CoA desaturase 5)
- FUCA1 (alpha-L-fucosidase 1)
- SCARB2 (scavenger receptor class B member 2)
- SERPINE1 (serpin family E member 1)
- H1-2 (H1.2 linker histone, cluster member)
- TCTN1 (tectonic family member 1)
- SDC2 (syndecan 2)
- MED13L (mediator complex subunit 13L)
- OGFOD3 (2-oxoglutarate and iron dependent oxygenase domain containing 3)
- GM2A (ganglioside GM2 activator)
- IFI30 (IFI30 lysosomal thiol reductase)
- SNAI2 (snail family transcriptional repressor 2)
- MAN2B1 (mannosidase alpha class 2B member 1)
- FCER1G (Fc epsilon receptor Ig)
- EMP1 (epithelial membrane protein 1)
- CRTAP (cartilage associated protein)
- CPVL (carboxypeptidase vitellogenic like)
- FCGR1BP (Fc gamma receptor Ib, pseudogene)
- HSP90B1 (heat shock protein 90 beta family member 1)
- TMBIM6 (transmembrane BAX inhibitor motif containing 6)
- GNS (glucosamine (N-acetyl)-6-sulfatase)
- ISYNA1 (inositol-3-phosphate synthase 1)
- GPNMB (glycoprotein nmb)
- TSPAN31 (tetraspanin 31)
- CLEC2B (C-type lectin domain family 2 member B)
- POSTN (periostin)
- ALDH1A3 (aldehyde dehydrogenase 1 family member A3)
- CREG1 (cellular repressor of E1A stimulated genes 1)
- DUSP4 (dual specificity phosphatase 4)
- ITPR1 (inositol 1,4,5-trisphosphate receptor type 1)
- CDC42 (cell division cycle 42)
- PRKACB (protein kinase cAMP-activated catalytic subunit beta)
- SCPEP1 (serine carboxypeptidase 1)
- DRAP1 (DR1 associated protein 1)
- RUFY3 (RUN and FYVE domain containing 3)
- SHC1 (SHC adaptor protein 1)
- ECM1 (extracellular matrix protein 1)
- IDS (iduronate 2-sulfatase)
- RCAN1 (regulator of calcineurin 1)
- IFT25 (intraflagellar transport 25)
- LAMP2 (lysosome associated membrane protein 2)
- STC1 (stanniocalcin 1)
- SORD (sorbitol dehydrogenase)
- MYOF (myoferlin)
- PROS1 (protein S)
- SERPINA1 (serpin family A member 1)

Down-regulated or lower (117):
ADGRG2, ADGRG6, AFP, AGFG1, AHNAK2, AKR1B10, AKR1C1, APOD, ARG1, ASS1, ATP1B1, CASP7, CCL20, CCNA2, CCNB2, CD200, CD24, CDC20, CDC25B, CDK1, CEACAM1, CEACAM5, CEACAM6, CEBPA, CHEK2,
CHORDC1, CNOT7, COL5A1, CPA3, CXCL14, DCK, DNAJA1, DNAJB1, DNMT3A, DPYSL2, EIF5, ERBB2, FBL, FGB, FRAT2, GCNT3, GLRX, GOLT1B, HMGCS1, HPGD, HSPA8, HSPH1, IDI1, IGFBP4, IGHM,
ISG20, IVNS1ABP, KHDRBS3, KRT23, LBR, LDLR, LRIG1, LTF, MALL, MAP4K4, MARCKS, MMD, MREG, MRPL15, MRPS12, MTUS1, NARF, NMI, NOP56, NR1H2, NXN, PARP2, PCM1, PCNA, PNN,
PNP, POLE2, POU2AF1, PPP2R3C, PROM1, PSMG1, PTPN12, PUF60, PXDN, RAPGEF2, RDX, RHEB, RNF38, S100A7, S100P, SCEL, SEPHS1, SLC47A1, SMAD1, SNRPB, SPTBN1, ST6GAL1, SYNCRIP, TGFBR2, TLE1,
TMX4, TSPAN13, TUBA1A, TUBA4A, TUBB2A, TUBB3, TUBB4B, TXLNA, UBAP2, UQCRFS1, USP22, USP7, VCAN, XBP1, XPO1, ZFAND5, ZMYM2
